# Hes1 Cre-Ert2 Hes1Fl Fl GSE111169 1

Organism: Mus musculus
Source: Enrichr library RNAseq Automatic GEO Signatures Mouse
Set type: genes differentially expressed between conditions of a GEO RNA-seq study

Up-regulated or higher (250):
3830403N18Rik, 4930431P19Rik, 4933427I04Rik, Abca13, Abcg1, Acaca, Acsm2, Acss2, Acyp2, Adam19, Adgrl3, Adk, Afap1l1, Ager, Agpat3, Ak8, Aldh5a1, Alox5, Mak, Ambp, Amd2, Anks1, Anpep, Apbb2, Arhgap24,
Asb18, Atf5, Atg2a, Atp2a3, Atp8a1, Atp8b4, Basp1, Bax, Bbc3, BC100451, Bicra, Cacul1, Calcoco1, Camk1d, Camk2b, Capn1, Capn5, Casz1, Catspere2, Cbr3, Ccdc78, Cd200r1, Cd300ld3, Cd300ld5, Cd34,
Cd59a, Cd72, Cdkn1c, Cdkn2a, Cebpd, Cebpe, Cfap53, Cfp, Chd9, Clp1, Cnbd2, Col14a1, Colec12, Coro2a, Cpxm1, Ctse, Dhrs9, Dhx35, Dnajc15, Dnpep, Dock8, Dqx1, Dynlt1b, E030030I06Rik, Efcab12,
Egfl7, Emb, Eno1b, Ephx1, Eps8l1, Erbb2, Ermp1, Evi2, Exoc6, Fah, Fam110b, Fcrl2, Fgd2, Flt4, Foxb2, Fth1, Fth1-ps, G6pdx, Gapdh, Gclm, Gfod2, Glipr1, Glmp, Gm10076, Gm10762,
Gm13292, Gm15590, Gm16409, Gm19253, Gm2539, Gm6136, Gm8318, Gm9396, Gm9806, GM9864, Gm9923, Gpd1, Gpr15lg, Gpr162, Gramd2b, Grap2, Gstm1, H2-T11-ps, Hgsnat, Hspb9, Icam4, Ifi27l2a, Ifi30, Igf1, Il12rb2,
Inpp4b, Itpr1, Itpr2, Jazf1, Klhl8, Krtcap3, L1cam, Lamb3, Lgals3, Lpp, Lsm7, Lsp1, Ltb, Ltbp4, Ltf, Ly6a, Ly6c2, Ly6e, Ly6m, Maip1, Man2b2, Mcam, Me3, Mettl23, Mid1,
Miga1, Mknk1, Mllt3, Mme, Mrip-ps, Mroh1, Mrpl1, Mrpl14, Mrps27, Mrps28, Ms4a14, Mtus1, Nectin3, Nfu1, Ngp, Nit2, Nnt, Nr6a1, Nucb1, Nucb2, Nxpe3, Or5v1b, P3h1, P3h3, Pafah2,
Parvg, Pcdhga10, Pcdhga12, Pcsk1, Pdcd5-ps, Pde8b, Penk, Pf4, Pgam1-ps2, Phactr2, Pilrb1, Pink1, Pkm, Plac8, Pld4, Plvap, Plxna1, Pmel, Polr3b, Prdm4, Prex1, Prkcb, Prkcq, Prrt1, Tep1,
Ptgr1, Ptms, Rab15, Rac2, Rangrf, Rgs18, Rnase4, Rnase6, Rnf130, Rnf217, Rnf25, Rpl39-ps1, Rtcb, S100a8, Scand1, Sdc3, Selenom, Serp1, Sez6l2, Sgip1, Spp1, Siglec1, Slc11a1, Slc35b1, Slc6a9,
Slc9a9, Sorl1, Spef1, Spn, St3gal5, Stx3, Syt3, Tbc1d22a, Tbc1d23, Tie1, Tkt, Trf, Trpv4, Unc45a, Uvrag, Vash1, Wdfy1, Wdfy2, Xlr, Xlr3b, Xlr4b, Ybey, Zfp236, Zfp738, Zfyve26

Down-regulated or lower (249):
Col4a6, Mamdc2, Thbs2, Prmt3, Cemip, Gatm, Atp6v0d2, Serpinh1, Gm12338, Mturn, Gpc4, Sema7a, Col6a3, Epb41l3, Cxcl12, Col16a1, Map1a, Cep76, Itga11, Loxl3, Anapc13, Flnc, Sphk1, Serpinf1, Pcdh19,
Fhl1, Postn, Enah, Wfdc17, Ugt1a6a, Pros1, Bgn, Dok2, Pcolce, Fkbp10, Med4, 2810025M15Rik, Lmnb2, Serpine2, Rnf183, Fbln5, Col1a1, C1qtnf6, Col5a2, Kirrel1, Ppih, Aebp1, Cep112, Gm14303, Prox2,
Gab1, Lox, Gm15387, Akr1c12, Npdc1, Ifi27, Cd207, Mrc2, Fgfr1, Kif26b, Cdca8, Palld, Nbl1, Cd248, Col1a2, GM28048, Smc4, Fat1, AC149090.1, Cnn3, Dcn, Gm8186, Timp3, Cyp1b1, Slc29a1,
Kbtbd11, Tuba1b, Enpp1, Plod2, Acta2, Ccdc77, Igf2bp3, Dis3, Tead1, Loxl2, Col5a1, Smc2, Adss1, Nfatc4, Fat3, Fn1, Nt5e, Ctsl, Igfbp7, Cc2d2a, Rad18, Col6a1, Kcnn4, Spc25, Sod3,
Tubb4b, Sparc, Eif2s3y, Cyp2s1, Tacc3, Col12a1, Grem1, Cttn, Pakap, Coxfa4, Rpl14-ps1, Top2a, Mfge8, Col5a3, Zfp937, Raet1e, Nptxr, Abraxas1, Fgd1, Nsun6, Cdh11, Syde1, Kdelr3, Ksr2, Apoe,
Zfp433, Cfap45, F7, Tpm2, Hoxa7, Hmgb1-ps8, GM21967, Mmp23, Fkbp9, Reck, Cimap1c, Rai14, Farp1, Ccn5, Tpx2, Lbp, Ptk7, Ppp1ccb, Ugt1a6b, Cd5l, Gm13736, Megf10, Fam20a, Dynlt1-ps1, Morc4,
Prrx1, Chst2, Nrm, Spc24, Khdrbs3, Csgalnact1, Ctsk, Ccn4, Atp9a, Cmc2, Tmem163, Sdc1, Parva, Sdc2, Cdk1, Pole3, Trappc1, Nuf2, Nedd4, Zwilch, Derl3, Cav2, Cald1, Ephb6, Hspg2,
Bok, Dner, Folr2, Inhbb, Nop14, Cystm1, Gm10108, Vgll3, Cnn1, Bmp1, Slc24a5, Serf1, Ptrh2, Traip, Thap12, Sel1l3, Nptx1, Dkk3, Npr2, Gm6254, Slc15a2, Tnc, Gdf3, Egfr, Evc,
Tuba1c, Zfp951, Mpdz, Nusap1, Slit1, Cryab, Pear1, Fbln2, Agap1, Wwtr1, Itgax, Nrcam, Igsf11, Hykk, Raet1d, Pbk, Neo1, Myh15, Rab6b, Inhba, Hbegf, Ccn2, Vill, Rcn3, Rrm1,
Snai1, Nup35, Adcy2, Lama3, Gm5421, Ccl6, Rad51ap1, Ctla2a, Cd200, Nup43, Erdr1x, Tmem267, Plxna4, Ccbe1, Camsap3, C920009B18Rik, Gm5559, Acsbg1, Ptprn, Rpa2, Smoc2, Bcat1, Rbfox2, Pianp

Study: GSE111169
